Setd2 KO mouse GSE54931 sample 1475
Mus musculus, Enrichr library Gene Perturbations from GEO

Study: GSE54931
Set type: genes differentially expressed after knockdown, knockout, mutation or overexpression of the named gene
Resource: http://www.ncbi.nlm.nih.gov/geo/

Up-regulated or higher (307):
1600023N17Rik, 1700012A03Rik, 1700026H06Rik, 1700037N05Rik, 1700061N14Rik, 1700097M23Rik, 1810073O08Rik, 2010003K10Rik, 2310047N11Rik, 2510022D24Rik, 2610021J01Rik, 2610035F20Rik, 2610206C17Rik, 2810405F17Rik, 3010001F23Rik, 3110047M12Rik, 4921508D12Rik, 4930413E15Rik, 4930414F18Rik, 4930429F11Rik, 4930444P10Rik, 4930458D05Rik, 4930473A02Rik, 4930500F04Rik, 4930509J09Rik,
4930519L02Rik, 4930524B17Rik, 4930526H09Rik, 4930556H04Rik, 4930571K23Rik, 4930579D07Rik, 4930588G17Rik, 4932414N04Rik, 4932703K07Rik, 4933404K13Rik, 4933405D12Rik, 4933405L10Rik, 4933406B17Rik, 4933407G14Rik, 4933408J17Rik, 4933411O13Rik, 4933416I08Rik, 4933432I03Rik, 5330439K02Rik, 5730416F02Rik, 5830426K05Rik, 5930427L02Rik, 6030438J01, 6430514K02Rik, 6430590A07Rik,
6530401F13Rik, 8030497I03Rik, 9030404E10Rik, 9430037G07Rik, A230107O07Rik, A330001L22Rik, A330023F24Rik, A730009L09Rik, A730041O05Rik, A730056A06Rik, A930005N03Rik, AA763515, Acr, Actc1, Adam34, Adgrf4, AF067061, Agtr2, AI506816, AI662501, Akr1c19, Aldob, Alox15, Alpk2, Amdhd1,
Amy1, Ap1s3, Apobec4, Aqp7, Atp6v0a4, AU015536, AU015621, AU022186, AU022749, AU022793, AU043392, B230117O15Rik, B230209E15Rik, B3gat2, B430319H21Rik, BC023969, BC030500, BC048507, BC147527, Bpifb3, C030013D06Rik, C030026M15Rik, C230011H18Rik, C530044C16Rik, C630001G18Rik,
C77190, C78513, C79122, C79296, C79461, C80279, C85403, C87115, Cadps2, Cbln4, Cbx4, Ccdc110, Ccr7, Cd200, Cdr1os, Ceacam2, Celrr, Cldn16, Col6a4, Csn1s1, Cts6, D13Ertd476e, D18Ertd201e, D1Ertd164e, D1Ertd83e,
D2Ertd239e, D2Ertd295e, D3Ertd797e, D5Buc30e, D6Ertd527e, D7Ertd128e, Dcaf8l, Ddx3y, Defa24, Defb6, Dlx4os, Dmrt2, Dpy19l2, Eid3, Eif1ad8, Eif2s3y, Esr2, Evx1, F2rl3, Fabp1, Fam131b, Fam186a, Fbxl12os, Fbxw27, Fcer1a,
Ferd3l, Fgb, Fgf23, Fibcd1, Fibin, Fli1, Frem1, Fsd2, Ftcd, Ftmt, Gabrr2, Gipc2, Gjb6, Gm10308, Gm10392, Gm10804, Gm11149, Gm13262, Gm15577, Gm15666, Gm17638, Gm19600, Gm19696, Gm19784, Gm2101,
Gm5148, Gm5485, Gm5600, Gm568, Gm6150, Gm8579, Gm9757, Gm9802, Gpr151, Gpr25, Gpx5, Gsdmcl2, Gucy1a2, Hemgn, Hoxd11, Hsf4, Htr2b, Iglc2, Inmt, Kcna5, Kcnj3, Kcnk15, Kctd16, Kif6, Klk1b16,
Kpna7, Krt35, Krtap21-1, Krtap3-2, Krtap4-7, Lce3f, Lcn2, Lman1l, Lmntd1, LOC100040601, LOC102635639, LOC102640985, LOC552873, Lrrc31, Lrrc66, Lsp1, Ly6i, Lyg1, Lypd3, Lypd8, Mat1a, Mbd3l1, Mep1b, Mgat4c, Mir124-2hg,
Morc2b, Mpz, Myh2, Myl1, Mylk4, Naip2, Nccrp1, Nckap5, Npb, Nt5el, Nup50l, Nxph2, Oog4, Oosp2, Or8b12i, Pabpc5, Pacrg, Pigbos1, Pira1, Pkhd1, Plxna4os1, Ppnr, Ppp1r3a, Prickle1, Prl2a1,
Prl8a2, Proscos, Prps1l1, Prr30, Prss1, Rbmy, Rcvrn, Reln, Ripply2, Rpl39l, Samt4, Serpina3i, Slamf8, Slc10a2, Slc16a7, Slc39a2, Slc51b, Slc6a21, Slco6b1, Slfnlnc, Slit1, Smco2, Speer4b, Spmip5, Sprr2f,
Sprr5, T, Tafa1, Tbr1, Tcra, Tcstv1a, Tcstv2c, Tlr8, Tmem108, Tmem236, Tmem52b, Tmprss13, Tnnt3, Tpbpb, Trim15, Trpd52l3, Trpv6, Tyw2, Uba1y, Ubd, Uchl4, Unc79, Usp9y, Uty, Vmn1r29,
Vmn1r42, Vmn2r84, Vmn2r96, Vstm2a, Vwc2l, Xcl1, Zc3h11d

Down-regulated or lower (293):
1110006E14RIK, 1110018N20Rik, 1110019B22Rik, 1600022D10Rik, 1700012D01Rik, 1700012O15Rik, 1700020A23Rik, 1700025K04Rik, 1700034P13Rik, 1700063J08Rik, 2210016H18Rik, 2210017G18RIK, 2310047D07Rik, 2310050P20Rik, 2310058N22Rik, 2600014E21Rik, 2810404F17Rik, 2900017F05Rik, 2900042A17Rik, 4733401A01Rik, 4832441B07Rik, 4921513I03Rik, 4921513I08Rik, 4930402C16Rik, 4930447F04Rik,
4930455H04Rik, 4930455J16Rik, 4930480K15Rik, 4930556J24Rik, 4930563J15Rik, 4930565D16Rik, 4930583I09Rik, 4932443L11Rik, 4933404K08Rik, 4933406C10Rik, 4933422A05Rik, 4933435E02Rik, 5330434G04Rik, 5430434N17Rik, 5830443J22Rik, 6330563C09Rik, 9130024F11Rik, 9230102K24Rik, 9430027B09Rik, 9530097N15Rik, 9630009C16, 9630017O17, A130078K24Rik, A530030E21Rik, A530053G22Rik,
A630035D09Rik, A930017M01Rik, Aadacl2fm1, Abhd14b, Adam32, Adcy7, Agr3, Amy2a4, Angptl3, Ankrd31, Ankrd66, Apol7b, Arhgap36, Astx5, Atp6v1g2, AU022052, AU022138, B230110C06Rik, B3galt6, B3gnt3, B930053N05Rik, BB045044, BB144871, Bbox1, BC021785,
BC026513, Bco2, Brinp2, Brinp3, C030009J22Rik, C030011L09Rik, C530045E16Rik, C76876, C77068, C77406, C78024, C78344, C79743, C79744, C86753, C87977, Ca1, Catspere2, Catsperz, Ccdc175, Ccdc192, Ccdc70, Ccl11, Ccl17, Ccnb1ip1,
Cd209c, Cd226, Ceacam12, Cela3b, Cfhr3, Chrnb3, Clec2m, Clec4a3, Cnga4, Ccr4, Cpa6, Cpn2, Cryba4, Cubn, Cyp4f14, Cypt12, D10Ertd447e, D19Ertd79e, D3Ertd229e, D3Ertd508e, D5Wsu148e, D7Ertd193e, D8Ertd572e, D930028M14Rik, Ddi1,
Defa5, Dpep3, E430022K19Rik, Elapor2, Elobl, Endov, Ephb6, Epyc, Fam25a, Fbp2, Fbxw21, Fgf2, Fgl2, Foxa2, Foxs1, Fundc2, Fundc2b, G530011O06Rik, Gata6, Gc, Gbp2b, Gbp6, Gjb4, Gm10785, Gm14743,
Gm17750, Gm17767, GM20066, Gm20083, Gm20319, Gm20777, Gm21283, Gm4285, Gm7444, Gpat3, Gpr31b, Gpr4, Gsdmd, Gstt4, Gucy2c, Hao2, Hnf1a, Hsfy2, Imp4, Irs3, Itga2, Itih3, Kcne3, Kcnmb4os1, Klf15,
Klhl33, Krt6b, Krt82, Krtap19-5, Krtap6-2, Lipk, LOC100504828, LOC102633530, LOC434348, LOC548102, LOC640746, Mab21l4, Mad1l1, Mcpt-ps1, Mctp1, Mef2b, Mela, Cblif, Mirg, Mirt1, Mmp1b, Mmrn2, Mpi, Msln, Mt1,
Mtrex, Myf5, Myo18b, Myo7a, Ncmap, Nherf4, Nlrp10, Nostrin, Hrg, Nt5c1b, Ntmt2, Nup210l, Nxf3, Or52a5, Pafah1b2, Pbsn, Pcdhb2, Pcdhb3, Pde8a, Phf8l, Plet1os, Plpp7, Prp2, Prss3, Psg-ps1,
Ptpn22, Pts, Pwwp4a, Qrfpr, Rapsn, Rarres1, Retn, Rhbg, Rian, Rin3, Rnf133, Rnf151, Rpl31-ps20, Rpl3l, Rpl7-ps8, Rsph6a, Scn3a, Serpina11, Serpina3c, Serpina3k, Serpina3m, Serpinb1a, Serpinb1b, Sh3tc1, Sh3tc2,
Shroom1, Six5, Slc15a5, Slc2a2, Slc7a15, Smpx, Smr3a, Spatc1, Speer6-ps1, Srgap1, Srgn, Stac3, Sting1, Sult1e1, Sult6b1, Sun3, Tbc1d21, Tecrl, Teddm2, Tex52, Tfec, Tlr6, Tmed6, Tmprss11a, Tmprss11f,
Tmprss11g, Tmprss4, Trf, Tssk2, Ube2l6, Ushbp1, Vmn1r186, Vmn2r-ps129, Vmn2r10, Vmn2r49, Wap, Wnt16, Wnt3a, Xlr, Zdhhc25, Zfp386, Zfp42, Zkscan16
